Organism: Homo sapiens
Source: Harmonizome dataset LINCS L1000 CMAP Signatures of Differentially Expressed Genes for Small Molecules
Set type: small molecule perturbation
Association: gene-small molecule associations by differential expression of gene following small molecule perturbation
Measurement: gene expression by L1000 assay

Increased expression (22):
1060P11.3, COL1A1, CYP51A1, DHCR24, DHCR7, EBP, FDFT1, HMGCS1, IDI1, IFI27, INHBA, INSIG1, LDLR, LSS, MSMO1, RNH1, SCD, SERPINF1, SQLE, THBS2, UCHL1, VGLL4

Decreased expression (7):
- CCND2 (cyclin D2)
- EFEMP1 (EGF-like fibulin extracellular matrix protein 1)
- KRT15 (keratin 15)
- PTP4A1 (protein tyrosine phosphatase 4A1)
- SPOCK1 (SPARC (osteonectin), cwcv and kazal like domains proteoglycan 1)
- SYNM (synemin)
- TNC (tenascin C)

Gene set: BRD-A49225603_TRIMEPRAZINE TARTRATE_VCAP_24.0_h_10.0_um
